EVI2A
Homo sapiens, Harmonizome dataset LINCS L1000 CMAP CRISPR Knockout Consensus Signatures

ecotropic viral integration site 2A.  (NCBI Entrez Gene Database, 2123)

Link: https://ncbi.nlm.nih.gov/gene/2123
Set type: gene perturbation
Association: gene-gene associations by differential expression of gene A following perturbation of gene B
Measurement: gene expression by L1000 assay

Increased expression (250):
LSM5, HSPB1, TFF1, PAN2, RNASET2, INSR, PLN, EIF5A, LYZ, CD93, CEACAM5, THBS2, MGP, SFRP1, SPARC, GOLGA8A, ACKR3, GPX2, DHRS2, OPHN1, MX2, CCNA2, IGF1, CASP2, CXCL12,
LGALS13, C7, TFF3, FGFR1, HSPB8, NAV2, FILIP1L, RGS5, SCD5, PEBP1, TMT1A, MYH11, SERPINF1, CD200, ASPN, ISG15, ALB, ELK3, ISG20, COL10A1, ZNF721, COL14A1, CFI, FZD6, THBS4,
PRRX1, SLC19A2, ZNF160, MFSD1, OAS1, HOXC6, IFI6, AIM2, MTUS1, MCF2L, TIMM17B, ATP10B, CCL21, DPYSL3, LAMC2, IGFBP5, GMDS, ITM2C, MT2A, AOPEP, MT1H, TAGLN, SERPINA3, BLTP2, LMO2,
MOXD1, CYRIA, PTPRN2, MYO1B, CNN1, ERP29, CFD, ETFB, FABP1, KARS1, SYK, RNF128, APOLD1, CDH1, NEDD9, PNN, LGALS4, ROBO1, PLS3, IGF1R, TCF7, GPA33, ACAA1, HLA-DPA1, FERMT1,
ACACB, PDIA4, PTGIS, RFC5, CRYBG1, SLC43A3, CEL, OLFM1, PLIN1, CSGALNACT1, AREG, CPT1A, COQ8A, SP110, PRPS2, CYP2B6, GALNT6, MKNK2, MYBL2, TRIM22, ELF1, CCL20, SLC67A1, IRS1, ALDOA,
ARGLU1, SLC12A2, FOSB, NR1I2, EPCAM, HOXB7, NANS, NFIB, GREB1, HAUS2, ADIPOQ, NPIPB3, HERC5, PDCD4, GZMK, STX16, PTGER3, LRP4, DKFZP586I1420, AKAP12, TNFRSF10B, HEPH, C4BPA, CRABP1, HSPA6,
TMEM204, PFDN4, ACTG2, CARMIL1, SERINC5, AP1S2, CEP43, CST3, GRK5, HAL, PARP12, SRPX2, SRSF6, OAS3, CEACAM7, ACAA2, KLF6, VAMP5, SERPINA5, CDK5RAP3, AOC3, FGF13, ISLR, MT1HL1, MXRA5,
NKTR, HLA-DOB, SAA4, RABEP2, FHL1, ZBTB20, LAMP5, HSPH1, LTB, ANO1, LPAR6, DDR2, LONP2, CALCA, ESR1, GSS, MERTK, TRH, SLC6A14, LRRC41, RBM5, GOLGB1, PIK3CD, CEMIP, PSMB1,
RIOX2, PNISR, LIMS1, TSPAN8, KYNU, MTIF2, RARRES1, MZT2A, TFDP1, F3, EPS8, RUVBL1, SLC35D2, CCN2, GOLGA8H, ANXA6, CES3, APOH, MAGEA12, MYO1C, MDFIC, MAP4K4, BEX1, IMPDH1, PROM1,
HLA-DRB1, ZFC3H1, LPIN1, IFRD2, CDH3, ITPR3, TNFAIP3, SEC61A1, ETS1, HELLS, CADM1, SLC16A5, XPO6, NAAA, SORBS1, ZFPM2, FBXW12, MDK, TEX10, PABPC3, TRIM14, LANCL1, TESC, MALT1, SVEP1

Decreased expression (249):
SSBP2, LTF, TIMM22, CHI3L1, MAP7, S100A9, ADO, CRISP3, COL4A5, RNASE1, S100A8, RGCC, DNAJA3, CEACAM8, GJA1, HBD, BASP1, CA2, AQP3, CLC, BBOX1, BPI, ABCC4, PLBD1, PRG2,
FTH1, ALOX5, NXN, ANPEP, CSRP3, LPAR1, NIBAN1, PEA15, CD59, PKM, CLGN, SLC14A1, KAZN, LRIG1, GUCY1B1, SERPINI1, STC2, EHF, FCER1A, IGLL1, SCRG1, DEFA4, CLU, RIT1, PPBP,
SLPI, NEFH, CD9, FGFR3, PLPP3, H1-2, ENPP4, ALOX5AP, ZNF395, HOXB2, DLEU1, TCEAL9, TNNT1, NAMPT, DPP4, SLC38A6, CYBRD1, BEX4, TSPAN12, HTRA1, AKR1C3, MS4A3, ARHGAP22, PTP4A1, TPSAB1,
DIPK1A, SOX9, SGMS1, MMP8, SFN, CA12, PRKAR2B, NPR3, SIX2, PPP1R3C, CDKN2C, FOLR1, SMYD3, ANGPT1, CYB5A, COCH, PITX3, EFHC2, GFAP, GRIA2, FAM117A, PEG10, UCHL1, PIK3CA, GALNT7,
CPA3, CYP1B1, FXYD2, LRP2, PMP22, PHACTR2, CNN3, PRUNE2, AZU1, DUSP2, BNIP3, ELOVL5, MED21, GNA11, GPM6A, IFNAR1, SLC44A4, KIF2A, PCOLCE2, DIRAS2, JCHAIN, CHI3L2, DNAJB9, CD177, FOXD1,
CHAC1, TACSTD2, CSF2RB, SLC1A3, ZNF711, ZNF415, FCN1, PLK2, CST7, RTN2, FOXC1, WASF1, NRGN, STAT3, HPGDS, ZIC1, CSF1, SLC3A1, MGAM, POLR2L, VCAM1, MPC2, SMAD6, ZNF43, PENK,
SOSTDC1, CA11, HSPA2, ENC1, SPRY1, TMSB15A, ILF2, GADD45A, BRIX1, DDX6, SLC25A16, PLD3, TUBB4A, SMAD7, TMEM267, MTCL1, RAI14, PERP, DCUN1D4, EFHD1, RASGRP1, WT1, KLK5, SRGN, ARPP21,
FJX1, AHNAK2, CDR2L, ST6GALNAC5, CPM, AKR1B1, AQP4, KRT5, PADI4, NOP10, AUTS2, GALNT14, TNFAIP6, RNF5, CD40, GLRB, SLC25A4, TBC1D31, TGFB1, WASL, HNMT, EHD2, GPR37, DNAJC6, MEIS1,
KRAS, NME5, DPY19L2P2, FAM3C, GMNN, SPON1, KRT14, ZCCHC2, ITGAE, GTF2A2, ALDH3A2, SLC4A4, TUBA4A, ATP6V1D, DUSP14, CDK14, CLCN3, PEPD, B4GALT5, NTS, LHPP, PPL, HMGN5, YME1L1, CRYAB,
USP25, ITGAM, ROGDI, LARP6, S100A12, CAMP, INSM1, CD52, YARS1, CPSF4, GPER1, LOX, SCGB1D2, BAMBI, CCNE1, B3GALT2, MMP9, RGL1, OAZ3, P4HTM, FBXO11, CDKN2AIP, LAMP3, LIMCH1
